# Tranilast_NCI-H23

Organism: Homo sapiens
Source: Harmonizome dataset Tahoe Therapeutics Tahoe 100M Perturbation Atlas
Set type: drug perturbation
Association: gene-drug perturbation associations by differential expression of gene following drug perturbation
Measurement: gene expression by RNA-seq

Tranilast perturbation in NCI-H23 cell line (Tahoe Therapeutics)

Increased expression (100):
AKAP12, MCL1, HSP90AB1, KPNA4, OSMR, PDE10A, GRAMD1B, ITPR2, ERRFI1, ITGB1, DOCK5, THSD4, TPM3, IGF1R, TM4SF1, EXT1, KTN1, SLC2A3, HERC4, NIPBL, SEMA3C, SMURF2, STAT1, YBX3, TPM4,
YWHAZ, ITGA2, EEF1A1, SLC4A7, IFI6, GBE1, PITPNC1, HIVEP2, SVIL, VCL, PDLIM5, PDE4D, CDK17, HLA-B, TFPI, TANC2, PHLDB2, TRIP12, RAB7A, WWOX, BASP1, ELL2, ATP11A, RTN4, CDCP1,
EIF4G3, ERO1A, FMNL2, IPO7, VMP1, STC1, MYH9, YAP1, PARP14, PNPT1, FTH1, USP34, LOC102724023, SCD, WAC, POTEF, PMEPA1, H1-0, BMAL2, UAP1, WWTR1, PRKCE, HNRNPC, HNRNPA2B1, AGAP1,
PRELID2, CSGALNACT1, SFPQ, ANO6, RUNX1, EIF4G2, MTHFD1L, APLP2, MACF1, BRD2, SENP6, CSNK1A1, CCNL1, RBM39, LATS2, BRD4, ACTG1, AFF3, WNK1, ATP2A2, PRH1, DNAJC5, TCIM, WDPCP, CAPZA1

Decreased expression (100):
GAPDH, RPS3, HSPA5, HSP90B1, RPS29, MT2A, RPS8, RPL19, RPL23, EIF1, RPS27A, RPL12, TMSB10, GOLGA4, RPS19, RPLP2, PABPC1, RPL26, RPL37A, RPS12, RPL36, RPS10, RPL32, RPL9, RPS23,
RPL11, RPL37, WSB1, RPL5, RPS27, RPL18, NACA, RAD51B, MYL12B, MT1X, VIM, PTMA, RPL34, WASF2, RPS6, RPL8, CAMKMT, FTL, PFN1, RPL7A, FCHSD2, RPS16, BBX, RPS21, TPI1,
EXOC4, RPS5, RPL7, MORF4L2, S100A9, RAN, RPS4X, RPS14, RPL35, NAP1L1, RPL27A, EIF3E, PARD3, SEC22A, MT1E, GARS1, MYL12A, UBE2E2, SBNO1, RACK1, RPL31, YBX1, ZBTB20, RPL36A, PDIA4,
NSRP1, TULP3, COX7A2, KMT2E, RPS13, PNISR, MON2, CANX, HMGA1, RPS25, COPB2, RPS24, ZCCHC7, BCAS3, LMNA, CAP1, ATXN2, SRBD1, EPRS1, SF3B6, THOC2, RPS15, DYM, PHF20, GFPT1
